Organism: Mus musculus (genes given as human orthologs)
Source: Harmonizome dataset RummaGEO Gene Perturbation Signatures
Set type: gene perturbation
Association: gene-gene perturbation associations by differential expression of genes across RNA-seq samples from NCBI GEO
Measurement: gene expression by RNA-seq

Increased expression (961):
AARS1, ABCC4, ABCG1, ABLIM1, ABRAXAS1, ACP1, ACTG1, ACTR2, ACTR3, ACVR1B, ADAR, ADCY4, ADGRE1, ADGRL1, ADRA1D, AEBP2, AFG2A, AHCYL1, AHDC1, AHRR, AIRIM, AJUBA, ALDH1A3, ALG5, ALS2,
AMFR, AMMECR1, AMPD3, ANGPTL2, ANKH, ANKRD13B, ANKRD13C, ANKRD63, ANP32A, ANP32E, ANXA1, ANXA13, APMAP, APOE, AQP5, ARF5, ARFRP1, ARID4A, ARIH2, ARL5A, ARL8A, ARPC5, ARPP19, ARRDC4, ASIC1,
ASS1, ATAD2, ATG7, ATOH8, ATP13A3, ATP1B3, ATP5MC1, ATP5MG, ATP5PD, ATP6V0C, ATP6V1B2, ATP6V1C1, ATP6V1D, ATP6V1H, ATXN1L, ATXN7L3, ATXN7L3B, AVIL, AVPR2, B3GALT4, B3GNT2, B4GALNT2, B4GALT1, B4GALT5, B4GALT7,
BAHD1, BATF2, BCAP29, BCAR3, BCL11A, BCL11B, BCL2, BCL6B, BCL7A, BCOR, BCORL1, BEAN1, BHLHE41, BLOC1S1, BLVRB, BORCS8, BRD3, BRI3, BST2, C11orf58, C11orf97, C18orf32, C1orf53, C1QTNF3, CA6,
CACFD1, CACUL1, CACYBP, CADM3, CALCOCO1, CALM1, CALM2, CALM3, CALU, CAMK1D, CANX, CASP7, CAV1, CAV2, CBFB, CBR3, CBX1, CBX4, CCDC47, CCDC85C, CCDC91, CCN4, CCND1, CCNE1, CD151,
CD244, CD63, CD9, CDC25A, CDC42SE2, CDH10, CDH2, CDH5, CDH6, CDK2, CDK5R1, CDK8, CDKN1A, CDT1, CDYL, CEBPA, CEMIP2, CENPF, CEP68, CEP83, CEP85, CETN3, CFAP298, CGAS, CHIC2,
CHLSN, CHMP2A, CHST11, CHSY1, CHSY3, CIAO2A, CISD1, CLDN12, CLPP, CLPTM1, CLSTN1, CLTA, CMKLR1, CMTM3, CNIH4, COBLL1, COL15A1, COL5A1, COL5A2, COL5A3, COL6A1, COL6A2, COL6A3, COL8A2, COLGALT1,
COPRS, COX6A1, COX6A2, COXFA4, CPE, CR1L, CREG1, CRIM1, CRISPLD2, CSF1, CSPG4, CTBP2, CTDSP1, CTDSPL, CTNNBIP1, CTSD, CTSK, CTXND1, CUTA, CWC27, CYB5A, CYGB, CYTH3, DACH2, DBP,
DBR1, DCLRE1B, DDIT3, DDOST, DDR1, DDX24, DDX31, DDX39A, DDX46, DENR, DFFA, DHRS3, DHX33, DHX58, DHX9, DIO3, DLK1, DLX2, DNAJA3, DNAJB11, DNAJB12, DNAJB6, DNAJC16, DNAJC19, DNAJC5,
DNAJC8, DOCK5, DOK5, DOLK, DRAP1, DTYMK, DUSP9, DUT, DYNLL2, DYRK3, E2F2, E2F3, ECE1, EDC3, EDN2, EEF2K, EFNA3, EFNB2, EGR4, EIF2B2, EIF5B, ELF2, ELMOD1, ELOVL3, ELOVL4,
EMC4, EMC7, EML1, EMP1, EMP2, ENC1, ENDOD1, ENG, ENO2, EPB41L2, EPHA2, EPHB4, ERLIN2, ESD, ESYT2, ETF1, EVX2, EXO1, EXT1, F2R, FABP3, FAM120A, FAM20C, FAM91A1, FAU,
FBL, FBXO32, FBXO45, FERMT2, FEZ2, FGD6, FGF2, FGFR1, FGFR2, FGFR3, FGFRL1, FIBIN, FIGNL1, FITM2, FKBP11, FLCN, FLRT1, FMN1, FMN2, FMNL3, FMOD, FNIP2, FOXD3, FOXF2, FRMD8,
FRRS1, FSTL1, FXN, FXR1, GABARAPL1, GADD45B, GADD45G, GALC, GALNT10, GALNT2, GALNT7, GAR1, GAREM2, GARRE1, GAS2L3, GCLC, GCLM, GDF15, GET4, GIGYF1, GINS1, GJA3, GJD3, GLA, GLDN,
GMFB, GNB4, GNG12, GNPTAB, GNPTG, GOLIM4, GPC1, GPR137B, GPR150, GPSM1, GREM2, GRN, GRPEL2, GSR, GSS, GXYLT1, GYPC, H2AZ2, HABP4, HAUS7, HAUS8, HEXA, HEY1, HEYL, HILPDA,
HMCN2, HMGA2, HMGB3, HMGN1, HMOX1, HOMER3, HOXA10, HOXA7, HOXC11, HOXD13, HRCT1, HS2ST1, HS6ST1, HSD17B12, HSDL1, HSP90AB1, HSPA13, HSPA9, HYOU1, IARS2, ID1, ID3, ID4, IFRD1, IFT57,
IGF1R, IGSF11, IGSF8, IL11, IL12RB1, IL1RAP, IMP4, INAFM2, ING2, INHBA, INIP, INTS5, IPO7, IQGAP2, IRF5, IRS2, ISG15, IST1, ITGA5, ITGA6, ITGA9, ITGB3, ITPKA, ITPRIPL2, ITSN1,
JADE1, JAG1, JAM2, JOSD1, JPH1, KATNBL1, KBTBD2, KCMF1, KCNK12, KCTD10, KCTD12, KCTD13, KDSR, KIAA1191, KIF20B, KIF26B, KIF3B, KIRREL1, KLF10, KLF7, KLF9, KLHDC2, KLHL21, KLHL26, KLK8,
KMT5A, KPNA4, KREMEN1, L3MBTL2, LAMA1, LAMA2, LAMTOR1, LATS2, LEF1, LETMD1, LGALS3, LGR4, LIN7C, LINGO1, LMAN1, LPCAT1, LRATD2, LRFN4, LRP3, LSM12, LSM3, LSM8, M6PR, MAF1, MANEAL,
MAP1B, MAPK6, MAPKAPK3, MAPRE1, MARCHF11, MARCKSL1, MARVELD1, MAX, MBOAT4, MCM2, MCUR1, MDFI, MECR, MED19, MED9, MEGF10, MEMO1, METTL1, METTL13, MEX3A, MEX3B, MEX3D, MFAP5, MFHAS1, MFSD1,
MFSD11, MGAT3, MGAT4B, MGLL, MIA2, MICOS10, MKRN1, MMD, MMP10, MMP11, MMP14, MMP17, MMP9, MN1, MOSMO, MPHOSPH10, MPZL1, MRGBP, MRPL13, MRPL30, MRPL39, MRPL50, MRPL52, MRPS23, MSR1,
MSRB3, MTOR, MTPN, MTRR, MUSTN1, MYL10, MYL7, MYLIP, MYLK2, MYO10, MYO1D, MYOM1, NAA25, NAA40, NAA50, NACC2, NAF1, NAGPA, NANOS1, NAP1L1, NAV2, NBL1, NCLN, NCOA5, NCOR2,
NDC1, NDFIP2, NDUFA5, NDUFAF6, NDUFB4, NDUFB6, NDUFB7, NECTIN1, NECTIN3, NEFM, NEK7, NEMP1, NFE2L1, NFKBIA, NFKBIB, NFS1, NFYA, NGF, NHLRC3, NKAIN1, NKX6-2, NLK, NMNAT2, NOC2L, NOG,
NOL4L, NOL7, NOTCH1, NPC1, NPC2, NPDC1, NPM3, NPTX2, NQO1, NR1D1, NR2F2, NRP1, NRP2, NTN1, NUAK1, NUP188, NUP43, NUP50, NUP62CL, NXPH3, OAZ1, OLFM1, OLFM2, OPTN, OSBPL11,
OSBPL2, OSGIN2, OTUD1, OTUD4, OTUD7A, OXR1, P2RY2, PAK1IP1, PAPPA, PAQR4, PARS2, PARVB, PAWR, PCBD2, PCBP2, PCMT1, PCSK5, PDE2A, PDGFC, PDGFRB, PDIA3, PDIA5, PEDS1, PENK, PEX14,
PEX19, PFDN1, PFKFB4, PGF, PGRMC1, PGRMC2, PHETA1, PHF1, PHF13, PHOSPHO1, PIEZO2, PIK3IP1, PINX1, PIP4K2B, PIP4K2C, PIP5K1A, PITHD1, PITPNC1, PKP1, PLA2G6, PLD3, PLEKHA3, PLIN2, PLP2, PLPP3,
PLXDC1, PLXNA1, PLXND1, PMAIP1, PMEPA1, PNO1, POLE4, PON2, POP4, PPARG, PPAT, PPDPF, PPFIBP1, PPIC, PPM1H, PPP1R13L, PPP1R37, PPP1R8, PPT2, PRKACB, PRKAR1A, PRKCD, PRMT2IP, PRNP, PRRX2,
PRSS22, PRSS23, PSAP, PSEN1, PSEN2, PSMA1, PSMA6, PSMB2, PSMC2, PSMD1, PSMD12, PSMD13, PSME3, PSPC1, PTCH1, PTGES3, PTGIR, PTK7, PTPN21, PTPRM, PTPRU, PURB, PURG, PWP1, PWWP2B,
QRICH2, QSOX2, RAB12, RAB2A, RAB31, RAB7A, RABAC1, RAD54L2, RAI14, RAMP1, RAMP3, RAP1A, RAP2B, RASA1, RASGRP4, RASSF5, RBBP4, RBBP7, RBM3, RBM38, RBPMS2, RETREG2, RETSAT, REX1BD, RFC5,
RGS3, RHBDD1, RHBDD3, RHEB, RHOA, RING1, RIPK2, RND1, RNF114, RNF149, RNF168, RNF181, RNF7, RPF2, RPL13, RPL27, RPN1, RPS19, RPS27A, RRP15, RXRB, SAP18, SARAF, SARNP, SATB2,
SCN1B, SDF4, SDHB, SEC11A, SELENOW, SEMA3E, SEMA7A, SEPTIN10, SERPINF1, SETD1B, SF3A3, SGCB, SGF29, SH2B2, SH3BP2, SH3BP5, SH3BP5L, SINHCAF, SIRPA, SKIL, SLC15A4, SLC16A11, SLC19A1, SLC20A1, SLC25A30,
SLC25A44, SLC27A1, SLC29A1, SLC2A3, SLC2A6, SLC33A1, SLC35A3, SLC35C1, SLC38A1, SLC39A11, SLC39A6, SLC3A2, SLC61A1, SLC66A1, SLC6A17, SLC6A6, SLC71A2, SLCO2A1, SLF2, SLIRP, SLTM, SMAD3, SMAD6, SMAD9, SMARCC1,
SMARCD1, SMARCE1, SMOX, SMYD4, SNAI1, SNAPC2, SNN, SNRPA1, SNRPD1, SNRPE, SNRPN, SNX17, SNX8, SOAT1, SOX10, SOX12, SP7, SPARC, SPATA24, SPC25, SPCS2, SPHK1, SPNS1, SPPL2B, SPRYD7,
SPSB1, SPTLC2, SQSTM1, SRFBP1, SRP14, SRP9, SRPRB, SRXN1, SSBP1, SSR1, SSX2IP, ST13, ST3GAL4, ST6GALNAC4, STT3B, STX6, STXBP1, SUDS3, SUN1, SUN2, SUPT4H1, SYCE1, SYNCRIP, SYNJ2, SYNPO2,
TAF15, TBCA, TBKBP1, TBPL1, TBX3, TCERG1, TCF7, TCHH, TENT4A, TENT4B, TFPI2, TGFB1, TGFB2, TGFB3, TGIF2, THAP12, THAP2, TIMM10, TLCD2, TLCD3A, TM9SF3, TMA16, TMBIM6, TMED10, TMED5,
TMEFF1, TMEM109, TMEM119, TMEM121, TMEM123, TMEM126A, TMEM132E, TMEM151A, TMEM179, TMEM185B, TMEM201, TMEM203, TMEM234, TMEM248, TMEM256, TMEM39B, TMEM43, TMEM47, TMEM50A, TNFRSF1B, TNNT2, TNRC18, TNRC6A, TNS3, TOB2,
TOLLIP, TOM1, TOMM20, TP53I11, TP53RK, TRANK1, TRAPPC3L, TRHDE, TRIAP1, TRIB2, TRIM62, TRMT10C, TRNP1, TSC22D3, TSEN15, TSLIG3B, TSPAN14, TSPAN18, TTC39B, TTL, TWNK, TXNIP, UAP1L1, UBE2K, UBE2N,
UBE2QL1, UBE3B, UBE3C, UBTF, UBXN6, UCHL1, UCP2, UGCG, UNC5B, UNG, USP1, USP10, VAMP3, VAMP5, VASH2, VASN, VCAM1, VEGFA, VGLL4, VIPR1, VMP1, VPS4B, WARS1, WDR75, WDR76,
WDR81, WDR83OS, WEE1, WHR1, WNK2, WNT11, WNT4, WNT5A, XDH, XRCC2, XTBD1, XXYLT1, YARS1, YWHAE, YWHAQ, YWHAZ, ZBED4, ZC3H4, ZCCHC14, ZDHHC18, ZFAND2A, ZFP90, ZFTA, ZMYND8, ZNF251,
ZNF316, ZNF346, ZNF362, ZNF664, ZNF740, ZNF830, ZNRF2, ZNRF3, ZPBP2, ZSWIM7, ZWINT

Decreased expression (913):
A4GALT, AASS, ABAT, ABCA2, ABCD1, ABI3BP, ABRAXAS2, ACADL, ACADSB, ACKR3, ACKR4, ACOX3, ADAM23, ADAMTS1, ADAMTS10, ADAMTS9, ADAMTSL4, ADGRA2, ADGRG6, ADI1, AFF3, AGL, AGPS, AGT, AGTPBP1,
AHSG, AIDA, AKAP7, AKAP9, AKIRIN1, ALDH1L2, ALDH9A1, ALS2CL, AMIGO3, ANAPC4, ANGPT2, ANK3, ANKRA2, ANKRD16, ANKRD24, ANKRD33, ANKRD46, ANO10, ANO6, AOX1, AP1B1, AP2A2, AP3M1, AP3S1, AP5Z1,
APAF1, ARAF, ARAP1, ARCN1, ARFGAP3, ARFIP2, ARHGAP17, ARHGAP28, ARHGAP29, ARHGEF28, ARIH1, ARK2C, ARL14EPL, ARL6IP1, ARMC10, ARMCX2, ARMCX3, ARPC1A, ARSI, ASAH1, ASB8, ASCC3, ASIP, ASPH, ATAT1,
ATF3, ATG2A, ATG2B, ATL2, ATP11A, ATP13A2, ATP5ME, ATP6V0E2, ATXN10, ATXN7, AXIN2, B3GALNT2, B3GLCT, BABAM2, BAZ2A, BBIP1, BBX, BCL3, BCL9, BET1L, BHLHE40, BIRC2, BIVM, BLTP1, BMPER,
BNC2, BNIP3, BOD1L1, BPTF, BRIP1, BTBD7, BTD, BTRC, C17orf75, C1GALT1, C1QTNF6, C4orf36, C5orf24, C5orf63, CA5B, CACNA1G, CACNG7, CAND2, CAPN5, CARD10, CASS4, CAVIN2, CCDC136, CCDC159, CCDC186,
CCL25, CCNG1, CCNL1, CCNL2, CD248, CD38, CD7, CD99L2, CDC42EP2, CDKN1B, CDO1, CDON, CEBPG, CEP112, CEP170, CEP290, CHD9, CHL1, CHMP4C, CHRD, CHRM2, CHST15, CHUK, CIPC, CISH,
CKAP5, CLASRP, CLCN5, CLCN6, CLEC7A, CMTM6, CNRIP1, CNTLN, CNTNAP1, CNTNAP3, COA5, COG1, COG2, COG4, COG5, COG6, COG7, COIL, COL12A1, COL13A1, COPA, COPB1, COPG1, COPS3, COX18,
CP, CPA3, CPPED1, CPQ, CPT1C, CPT2, CPXM1, CPXM2, CRAT, CREBL2, CRELD1, CREM, CRTC3, CRY2, CRYAB, CSNK2A1, CTC1, CTHRC1, CUL1, CUL4A, CUL7, CUL9, CXADR, CYB561, CYFIP1,
DAAM1, DALRD3, DAPK1, DAPK3, DCLRE1C, DCP1A, DCST1, DCXR, DDHD2, DDX17, DDX47, DDX5, DDX52, DECR2, DENND1B, DENND2A, DENND2B, DENND5A, DENND6B, DGKA, DHRS9, DHX32, DHX57, DIO2, DIS3L2,
DLD, DMPK, DNAAF3, DNAAF9, DNAI7, DOCK11, DOCK6, DOCK7, DPY19L3, DROSHA, DTX3, DUSP11, DZIP1, EBF4, ECH1, ECHDC1, EDC4, EDEM1, EEIG2, EFEMP1, EFS, EGR1, EID1, EIF2AK1, EIF2AK4,
EIF4B, EIF4ENIF1, ELF4, ELOVL5, ELOVL6, EML6, ENAH, ENTREP3, EPHA7, EPM2AIP1, EPN2, EPRS1, EPS15L1, EPS8, ERC1, ETNK1, ETV1, EXOC1, FAM114A1, FAM114A2, FAM13C, FAM149B1, FAM168A, FAM171B, FAM193B,
FAM199X, FARP1, FBH1, FBLIM1, FBLN1, FBN2, FBXO15, FBXO33, FBXO4, FEM1B, FER, FGF23, FHIP2A, FIBP, FNBP1L, FNDC1, FNDC11, FOCAD, FUZ, FYCO1, FYRD1, FZD6, GABBR1, GABRB2, GAL3ST4,
GALNT16, GCN1, GDA, GDF10, GDI1, GFPT1, GGH, GHITM, GLS, GMDS, GMNN, GOLGB1, GOLT1B, GOSR2, GPALPP1, GPM6B, GPR180, GPRASP1, GPT2, GPX3, GRAMD1C, GRB10, GRHL3, GRIK5, GRIN2D,
GRSF1, GSTT1, GTF3C1, GUCY1A2, GUF1, GXYLT2, GYG1, GZF1, H3-3A, H3C13, HARS2, HBS1L, HCFC1R1, HCLS1, HDAC10, HDLBP, HEATR5B, HECTD1, HEG1, HELB, HELZ, HEMK1, HEXD, HEXIM2, HIF1A,
HLCS, HLTF, HMBOX1, HNRNPDL, HNRNPH1, HNRNPH3, HOXB5, HOXC6, HPS3, HSD3B7, HSPA12A, HTR2A, HTRA1, IAH1, IDE, IFNAR1, IFNGR1, IFT172, IGDCC4, IGF2R, IKZF2, IKZF4, IL13RA1, IL15RA, IL19,
IL1R1, IL1R2, IL1RN, IL6, IL6ST, INPP1, INSIG2, INTS3, INTS4, INTS7, IPO8, IQSEC1, IQSEC2, IRAK3, IREB2, ISYNA1, ITCH, ITGA1, ITGA4, ITGA8, IVD, IWS1, IZUMO4, JADE3, JCAD,
KANK1, KAT2B, KCND1, KCNE4, KCNJ13, KCNJ15, KCNJ2, KCTD9, KDM4C, KDM5C, KIAA1217, KIF1B, KIF5B, KLF3, KLHL14, KLHL9, KPNA1, KPTN, KRABD3, LAMA4, LAMC1, LARP4, LCA5, LCLAT1, LDAH,
LENG8, LGALS8, LGALS9, LGI2, LIG3, LIMCH1, LINS1, LIX1L, LMAN2, LONP2, LRP5, LRRC17, LRRC18, LRRC41, LRRC8C, LRSAM1, LSP1, LST1, LVRN, LXN, LYPLAL1, LYST, MACF1, MAGED1, MAP3K13,
MAP3K20, MAP3K7, MAP3K8, MAP4, MAP4K5, MAPK8IP3, MARCHF2, MASP1, MBTPS1, MCCC1, MCUB, MDM2, MDM4, MED12, MEDAG, MEF2A, MEGF8, MEOX2, METAP1D, METTL17, METTL23, MFSD8, MGST1, MICU2, MICU3,
MINDY2, MKNK1, MMAB, MMP23B, MMS19, MMUT, MON2, MPG, MPP1, MPPE1, MPPED2, MRGPRF, MSL3, MSTN, MTARC2, MTFR1, MTMR2, MTMR9, MTR, MTSS1, MVB12B, MYCBP2, MYD88, MYL2, MYO1B,
MYO5C, MYO9B, NAA35, NAB1, NACAD, NAPG, NARF, NBEAL2, NCEH1, NCKIPSD, NCOA3, NCOA4, NCOA6, NCOA7, NDRG3, NDUFA7, NEK6, NFIL3, NFKBIZ, NFRKB, NFXL1, NGLY1, NHSL1, NISCH, NKAIN4,
NKTR, NLGN2, NLRX1, NNMT, NPAS2, NPRL3, NPY4R, NR2F1, NRBP2, NRDC, NUMB, NVL, NXN, OCIAD2, OGA, OGFOD1, OLFML3, OPLAH, OR4E2, ORMDL3, OSMR, OXSR1, P3H2, PAK1, PAK2,
PAK3, PALLD, PALS1, PAN2, PARP3, PAXBP1, PC, PCCA, PCDHGB1, PDE1A, PDGFD, PDGFRA, PDK1, PDK3, PDPN, PDXDC1, PDXK, PDZD2, PGBD1, PHF20, PHF6, PHKA1, PIAS3, PIGQ, PKD1,
PKD2, PKHD1L1, PKIA, PKN1, PKNOX2, PLA2G4A, PLA2R1, PLAT, PLBD2, PLCB4, PLD2, PLEKHA2, PLEKHH2, PLN, PLOD2, PLXNA3, PMP22, PNPLA2, PNRC1, PNRC2, PODN, POGLUT3, POLM, POM121C, POMK,
POU6F1, PPM1A, PPP1R13B, PPP1R21, PPP2R1B, PPP3CB, PPP4R1, PPP6R2, PRAF2, PRDM10, PRDM4, PRDM5, PREPL, PRICKLE1, PRKAR1B, PRKD1, PROS1, PRRC1, PRRC2B, PRUNE2, PSD3, PSD4, PTGER3, PTGR3, PTPN13,
PTPN14, PTPRS, PTS, PTX3, PXK, PYCR1, PYGL, RAB36, RAB3IL1, RAC3, RALGAPA2, RALGPS1, RALGPS2, RANBP2, RAP1GDS1, RB1, RBL2, RBM18, RBMS1, RBP1, RBPJ, RCAN2, RCAN3, RCBTB2, REL,
REN, RERE, RFC2, RFPL4B, RGMA, RGS11, RGS2, RGS7BP, RHOT2, RINT1, RIOK3, RIPOR3, RLIM, RNASE4, RNF207, RNF24, RNMT, RNPEPL1, RPAIN, RPE, RPL17, RPL22L1, RPL5, RPS6KA1, RPS6KB1,
RRAGA, RSBN1, RSPO2, RSRC1, RUFY1, SACK1A, SAMD5, SAR1A, SATB1, SBNO2, SCAF8, SCFD1, SCN2A, SCP2, SCPEP1, SDK1, SEC14L1, SEC16A, SEC16B, SEC23IP, SEC24D, SEC31A, SEC31B, SELENOI, SELENON,
SELENOO, SEMA3F, SEMA4G, SERPINA10, SERPING1, SESN3, SFRP1, SGSM2, SH2B1, SH3D19, SH3PXD2A, SH3PXD2B, SHISA4, SHISA5, SHOX2, SHROOM2, SIM1, SIPA1L1, SIX6, SKAP2, SLC22A17, SLC25A42, SLC26A2, SLC27A3, SLC35B4,
SLC37A3, SLC38A4, SLC4A3, SLC5A7, SLC6A4, SLK, SMAD4, SMARCAL1, SMARCC2, SMPD1, SNAP47, SNAPC1, SNED1, SNRK, SNRNP48, SNTB2, SNX19, SNX22, SOCS6, SON, SORBS2, SORCS1, SORL1, SORT1, SPACA6,
SPECC1L, SPG11, SPIDR, SPON2, SPRED1, SPRTN, SPRY2, SPTBN1, SPTY2D1, SRCAP, SRP72, SRPX, SRRM2, SRSF6, SSC5D, SSR3, STAG3, STAMBPL1, STARD7, STARD9, STAT3, STING1, STX16, STX5, STXBP2,
SUGP2, SULF1, SUMF1, SUOX, SUPT20H, SYNPO, SYT11, SZT2, TAF1D, TANC2, TANK, TAPT1, TBC1D2B, TBC1D9B, TBCE, TBX15, TCAF1, TCTA, TDRD7, TEAD1, TEP1, TEX22, TFG, TGFBI, TGFBR3,
THBS3, THOC2, THSD4, TIPRL, TLE2, TM9SF1, TMBIM4, TMEFF2, TMEM127, TMEM176A, TMEM260, TMEM263, TMEM94, TMTC1, TMUB1, TNFRSF11A, TNFSF15, TNPO3, TNS2, TOM1L2, TOP3B, TP53I13, TPCN2, TPGS2, TRERF1,
TRIB3, TRIM24, TRIM25, TRIM28, TRIM7, TRIO, TRIP12, TRPC3, TSC2, TSHZ1, TSHZ2, TSLIG3A, TSNAX, TSPAN11, TSPAN5, TSPYL4, TTC21B, TTC3, TTC5, TTLL7, TTPAL, TTYH3, TUBGCP4, TUT7, TVP23B,
UBAP2L, UBE2H, UBE2Q2, UBE2R2, UBE4A, UBFD1, UBP1, UHMK1, UMAD1, UNC5C, UNK, UROS, USO1, USP16, USP40, USP45, USP8, USPL1, UVSSA, VAMP2, VPS13A, VPS35L, VPS39, VPS52, VSTM4,
WASF1, WDFY2, WDR35, WDR37, WDR6, WIPF2, WNT16, WNT3, WSB1, XRN1, YEATS2, YES1, YLPM1, YWHAB, ZBTB4, ZBTB8B, ZCCHC24, ZDHHC24, ZDHHC5, ZEB1, ZER1, ZFAND1, ZFAT, ZFP36L2, ZFP57,
ZFP62, ZG16, ZKSCAN1, ZMYM3, ZNF106, ZNF22, ZNF384, ZNF449, ZNF462, ZNF512B, ZNF518B, ZNF618, ZNF865

Gene set: GSE179880_10_v_6_e2f4_mouse
e2f4 nt mrna strain c57bl/6 / skin fibroblast knockdown control vs tead1 sh3 mrna strain c57bl/6 / skin fibroblast knockdown shrna (RummaGEO, )
Study: GSE179880
Link: https://rummageo.com/term-search?q=GSE179880
